Gene list: TAK-901_LS 180
Species: Homo sapiens
Database: Harmonizome dataset Tahoe Therapeutics Tahoe 100M Perturbation Atlas
Description: TAK-901 perturbation in LS 180 cell line (Tahoe Therapeutics)
Set type: drug perturbation
Association: gene-drug perturbation associations by differential expression of gene following drug perturbation
Measurement: gene expression by RNA-seq

Increased expression (100):
SLC12A2 LMO7 HSP90AA1 FAT1 FTH1 RPS6 HSP90B1 TPT1 MUC13 VEGFA EPS8 PDLIM5 SRRM2 CD55 MYO1E RPS12 NFAT5 NEBL EIF1 RPL26 KLF5 RBM25 RPS3 LGR4 GOLGA4
EXT1 SPTBN1 LRRFIP1 EEF2 JMJD1C AREG B2M MYO5B ANKRD11 MED13 RPL9 CEMIP2 PRRC2C PDE4D HSPA5 RBM39 FNDC3B RPS19 RPL35A SAMD5 RNF145 MACF1 VCL GOLGB1 RPL37A
AKAP13 RPL36 MBNL1 RPL11 DSCAM CEMIP MYH9 ZNF292 ANKRD17 RPS13 FTL SON HSPA8 HNRNPA1 SNX9 SLC7A11 FHIP1A BTBD9 GFPT1 SLC38A2 BIRC6 FOXP1 AKAP9 PARD3B USP53
ZNF638 RPLP2 NEDD4L HIVEP2 SFPQ CALR PTPRR ZNF644 PPP2R2A SHROOM3 ZBTB20 CD44 MATR3 UNC13B ARHGAP42 CTBP2 HNRNPH1 TJP1 VMP1 NEK7 TNFRSF21 RPS17 ERRFI1 KCNK1 ATP2B1

Decreased expression (100):
- NPSR1 (neuropeptide S receptor 1)
- PTMA (prothymosin alpha)
- IFIT2 (interferon induced protein with tetratricopeptide repeats 2)
- MUC6 (mucin 6, oligomeric mucus/gel-forming (gene/pseudogene))
- MUC5AC (mucin 5AC, oligomeric mucus/gel-forming)
- PHLDA1 (pleckstrin homology like domain family A member 1)
- GAPDH (glyceraldehyde-3-phosphate dehydrogenase)
- S100A6 (S100 calcium binding protein A6)
- KLF10 (KLF transcription factor 10)
- FOSL1 (FOS like 1, AP-1 transcription factor subunit)
- MUC17 (mucin 17, cell surface associated)
- NALF1 (NALCN channel auxiliary factor 1)
- ACTG1 (actin gamma 1)
- HMGA1 (high mobility group AT-hook 1)
- MAML2 (mastermind like transcriptional coactivator 2)
- TIPARP (TCDD inducible poly(ADP-ribose) polymerase)
- PGK1 (phosphoglycerate kinase 1)
- BCAT1 (branched chain amino acid transaminase 1)
- RNF217 (ring finger protein 217)
- FLNB (filamin B)
- GREB1L (GREB1 like retinoic acid receptor coactivator)
- GRIN2B (glutamate ionotropic receptor NMDA type subunit 2B)
- FERMT1 (FERM domain containing kindlin 1)
- TNFAIP3 (TNF alpha induced protein 3)
- CALB1 (calbindin 1)
- SLC35F3 (solute carrier family 35 member F3)
- POTEF (POTE ankyrin domain family member F)
- KRT18 (keratin 18)
- TPM4 (tropomyosin 4)
- H1-0 (H1.0 linker histone)
- DIAPH3 (diaphanous related formin 3)
- CENPF (centromere protein F)
- CEACAM5 (CEA cell adhesion molecule 5)
- TUBA1B (tubulin alpha 1b)
- ITGB4 (integrin subunit beta 4)
- AHNAK (AHNAK nucleoprotein)
- ARHGAP6 (Rho GTPase activating protein 6)
- TMEM123 (transmembrane protein 123)
- HSPD1 (heat shock protein family D (Hsp60) member 1)
- LDHA (lactate dehydrogenase A)
- PKM (pyruvate kinase M1/2)
- PITPNC1 (phosphatidylinositol transfer protein cytoplasmic 1)
- PHLDB2 (pleckstrin homology like domain family B member 2)
- SLC2A1 (solute carrier family 2 member 1)
- KRT19 (keratin 19)
- EHBP1 (EH domain binding protein 1)
- SCD (stearoyl-CoA desaturase)
- MAML3 (mastermind like transcriptional coactivator 3)
- IER3 (immediate early response 3)
- ANTXR2 (ANTXR cell adhesion molecule 2)
- MLEC (malectin)
- ANLN (anillin, actin binding protein)
- F3 (coagulation factor III, tissue factor)
- KLK10 (kallikrein related peptidase 10)
- TOP2A (DNA topoisomerase II alpha)
- CEACAM6 (CEA cell adhesion molecule 6)
- LSAMP (limbic system associated membrane protein)
- THSD4 (thrombospondin type 1 domain containing 4)
- TUBB (tubulin beta class I)
- NRN1 (neuritin 1)
- GBE1 (1,4-alpha-glucan branching enzyme 1)
- PPDPF (pancreatic progenitor cell differentiation and proliferation factor)
- SMC4 (structural maintenance of chromosomes 4)
- PERP (p53 apoptosis effector related to PMP22)
- TFF3 (trefoil factor 3)
- LGALS3 (galectin 3)
- TPX2 (TPX2 microtubule nucleation factor)
- CENPE (centromere protein E)
- ARL6IP1 (ARL6 interacting reticulophagy regulator 1)
- IGFBP4 (insulin like growth factor binding protein 4)
- MUC5B (mucin 5B, oligomeric mucus/gel-forming)
- RRM2 (ribonucleotide reductase regulatory subunit M2)
- ARRDC3 (arrestin domain containing 3)
- ACTN4 (actinin alpha 4)
- LGALS4 (galectin 4)
- HMGB1 (high mobility group box 1)
- BHLHE40 (basic helix-loop-helix family member e40)
- SLCO1B3 (solute carrier organic anion transporter family member 1B3)
- CLDN7 (claudin 7)
- SOX4 (SRY-box transcription factor 4)
- TMSB10 (thymosin beta 10)
- MT1E (metallothionein 1E)
- TFF1 (trefoil factor 1)
- SH3D19 (SH3 domain containing 19)
- PRELID2 (PRELI domain containing 2)
- SERPINB1 (serpin family B member 1)
- NBEAL1 (neurobeachin like 1)
- ASPM (assembly factor for spindle microtubules)
- NSD2 (nuclear receptor binding SET domain protein 2)
- TNS4 (tensin 4)
- PHGR1 (proline, histidine and glycine rich 1)
- LAMA4 (laminin subunit alpha 4)
- MKI67 (marker of proliferation Ki-67)
- HNRNPA2B1 (heterogeneous nuclear ribonucleoprotein A2/B1)
- EIF2S3 (eukaryotic translation initiation factor 2 subunit gamma)
- LOC112694756 (uncharaterized LOC112694756)
- TAGLN2 (transgelin 2)
- EEPD1 (endonuclease/exonuclease/phosphatase family domain containing 1)
- IDH2 (isocitrate dehydrogenase (NADP(+)) 2)
- CSTB (cystatin B)
